Ribosome G2019S Lrrk2 Dopamine GSE90469 1
Homo sapiens, Enrichr library RNAseq Automatic GEO Signatures Human

Study: GSE90469
Set type: genes differentially expressed between conditions of a GEO RNA-seq study

Up-regulated or higher (250):
H2BC11, PLP1, LUM, COL8A1, KLHL35, MAPK10, RGS8, HMCN1, NEFM, RHBDL3, MAP2, ACSL4, DAB1, RGS20, KHDRBS1, DLL3, WWTR1, DPPA4, ISLR2, RHOBTB3, RERG, PELI2, CDH13, JAG1, RUNX2,
EPHA7, PBX3, AKR1C2, RAB9B, HSD17B2, TMSB15A, ANGPTL2, TFPI2, PTCHD3P1, CNKSR2, PMEPA1, TCEAL8, ATF3, ELN, UBE2E3, GYPC, ATG4A, GPC4, AC010970.2, U2AF1, H4C11, RHOA, APOO, COL4A6, CA14,
CYP26C1, PDE3A, BEX4, TUBB3, ASH2L, MN1, PAPPA, PRRX1, CYP26A1, H2AZ1, VRK2, MALT1, SEMA3A, TCEAL1, PCDHA14, SEPTIN6, TFAP2B, TARDBP, GJC1, GRIA1, TCEAL9, FGFBP3, FRMPD3, AKAP1, ST8SIA1,
STMN1, PDE4D, MAB21L1, HAPLN1, TRIM34, PRDX4, DLL1, ERBB4, IRS4, GLDC, MORF4L2, KLF8, COL24A1, TAGLN3, TMSB15B, ELAVL2, MAGEH1, EVX2, SKIDA1, SLC25A53, TSC22D3, AP000769.1, SGCB, INHBA, MFAP4,
GREB1L, SHOX2, BCHE, CPS1, POU3F4, GPD1, THSD7A, CPNE4, PTX3, TSPAN7, MYCL, SFRP4, POU3F2, ZNF880, BHLHE41, RBM41, HS3ST3B1, PDPN, SRPX2, NEFL, ITGB8, PCDH19, IRX1, SCGN, EIF3CL,
CYTH2, PAX3, PCDH8, ANP32E, EZH2, DOK5, RP11-722G7.1, IGFBP4, LRP2, CHCHD2, CD24, COL6A3, THBS2, SORL1, PCDHGB7, SNN, SALL4, MTRNR2L1, CALHM5, ETV1, MTRNR2L12, TGFBR1, BEX2, RGMB, IGFBPL1,
TCEAL4, SDHC, SYT2, POLA1, TTN, TCEAL3, NGFR, ALPK2, MAP4K4, NAP1L3, BEX3, MARCKS, SOX1, FUS, CSNK1D, MYO1B, MTRNR2L8, BCL11B, IRX2, TUBB2B, TCEAL7, DRAXIN, PRPS1, NMU, SPSB4,
PDP1, GREM1, NEUROD4, DLK1, DIO3, H4C9, DNAJC15, TBX18, NXT2, DCC, VGLL3, ST18, TRIM24, LIN28B, ZNF229, ZCCHC18, FGFR3, ZEB2, EDIL3, ZC3H12C, SMS, NES, PCYT1B, CNTN2, MTRNR2L6,
RASSF2, NUAK1, EBF2, LRP1, EBF3, SSPN, PRSS23, CTHRC1, COL1A2, PTPRZ1, SMOC1, PCDHB5, PREX2, HDAC2, PTN, HNRNPA0, AK5, TRPC4, PDE4B, SC5D, ADGRL2, CNR1, PSMD10, ARL4A, SOX21,
PPP1R14C, FAM199X, GADD45G, CBLN1, SOX11, H3C10, F13A1, COL11A1, GNG11, EFNB2, ROBO3, LHX9, CRABP1, CDKN1C, EBF1, POU4F1, GREM2, KLHL15, KIT, FMN1, TMEM161B, RAB31, COL1A1, TPD52, INSM1

Down-regulated or lower (250):
TIMM17B, NBPF14, KCTD16, GRIN3B, CLEC11A, CROT, PTP4A3, GRAMD2B, USP9X, SYT17, UNC5B, KLHDC8B, CHL1, KLHL14, PGM5, DACT2, RAB9A, FRG1CP, TGFB2, SLC39A8, OTUD5, SULT1E1, LMO2, EYA4, NYNRIN,
CPED1, GALNTL6, KCNS3, H1-1, NR4A2, ITGA8, ABHD15, FAR2P2, GALNT12, ADCYAP1, COL2A1, BMP3, ARHGAP18, LMX1A, TRAPPC2, PTPRU, SPEF2, SALL3, MYH14, CFAP70, PNPO, CP, TRABD2A, RET, SFRP1,
CRABP2, ALX4, TPH1, LGALS3BP, SPRY1, MOSPD2, TGFBI, OBSL1, SORCS1, MINAR1, DDC, C4B, TBX2, ZNF702P, GOLGA6D, PCDHGC3, LY6H, MGMT, CFAP57, FOXA1, GALNT9, ADAMTS1, SLC2A12, TAF9B, GPNMB,
TMEM164, CAPSL, C19orf81, LMX1B, TRH, PQBP1, CNTN4, EPPK1, TIMP3, FOXJ1, SMARCD2, PPL, POTEF, KDM6A, MME, GALNT10, TUSC1, ZNF506, ZNF726, PRSS12, CCDC170, LRRC4B, OFD1, CNTN5, ITGB5,
AK7, RFTN1, LYNX1, TEKT2, CDH20, PCDHGA10, DHRS3, GRM8, CFI, ALDH1A2, FZD7, RSPO2, HERC2P3, TMEM231, PERP, HOXA10, CTSO, H4C6, ASIC4, COL14A1, C1QL1, STRA6, ABCA13, ZNF558, RGPD1,
LRRC23, LY6E, OCIAD2, RELN, LRRN2, RBM47, GPC6, CFAP126, SLC1A3, SOX8, TPPP3, SPAG16, TBR1, ZNF503, SERPINE2, OCA2, ZNF681, H2BC3, TLL1, GLRA2, ZNF619, H3C3, RP11-577H5.5, PCSK1, BAMBI,
FGFR2, HGF, SSTR1, AC027612.6, DRC4, EMC10, AL021546.6, TBX3, CFAP45, CDON, CGNL1, PITX1, PDE5A, DPP6, RBP1, CTSF, SLC13A4, PCDHGA3, PCDHA2, CAPS, GEMIN8, VWA1, SLC16A2, PRR29, RIMKLA,
ANK1, SYT3, FLNC, CFAP263, DIPK2A, IGFBP3, LRRC10B, EGFL6, METRN, SYTL5, ASIC2, PLS3, CEBPZOS, CIMAP3, SV2B, CLDN1, COL9A3, CDK6, IL6ST, VAT1L, CAT, ZNF626, GPR83, ALDOA, GRIPAP1,
ODAD1, BST2, TPBG, RGPD2, FLRT2, SLC4A5, CSRP1, HMGA2, MXRA5, CD99L2, GDF7, DSP, NID2, ABHD6, REC8, KIF3B, KRT8, ID1, NPTX1, FAM234B, PTPRT, MAP3K19, ROR1, NOTCH2, ZMYND10,
ONECUT3, DRC9, CBLN2, UVRAG, KDR, VWA3B, DRC1, CCDC152, IGF2, PRKAR1B, DMRTA2, SOCS3, DENND1B, SLIT2, SLC16A10, HOXA11, SYBU, PHACTR3, BHLHE40, PIGA, SAMD3, PITX2, HMGB3, LRATD2, CXCL12
